Gene set: CPC001 HA1E 24H-sdz nkt 343-10.0
Species: Homo sapiens
Database: Enrichr library LINCS L1000 Chem Pert
Set type: genes differentially expressed after treatment with a drug or compound
Resource: https://clue.io/

Up-regulated or higher (51):
- ZNF10 (zinc finger protein 10)
- HHLA1 (HHLA1 neighbor of OC90)
- ZNRF4 (zinc and ring finger 4)
- ZRSR2 (zinc finger CCCH-type, RNA binding motif and serine/arginine rich 2)
- ZNF839 (zinc finger protein 839)
- FRS2 (fibroblast growth factor receptor substrate 2)
- IGHM (immunoglobulin heavy constant mu)
- KRIT1 (KRIT1 ankyrin repeat containing)
- HEMK1 (HemK methyltransferase 1, mitochondrial release factors N(5)-glutamine)
- NPHS1 (NPHS1 adhesion molecule, nephrin)
- BNIP3 (BCL2 interacting protein 3)
- HYAL4 (hyaluronidase 4)
- ICOS (inducible T cell costimulator)
- RBKS (ribokinase)
- CYP2A7P1 (cytochrome P450 family 2 subfamily A member 7 pseudogene 1)
- AKR7A3 (aldo-keto reductase family 7 member A3)
- ASRGL1 (asparaginase and isoaspartyl peptidase 1)
- PAH (phenylalanine hydroxylase)
- CDK1 (cyclin dependent kinase 1)
- CTNNAL1 (catenin alpha like 1)
- TGM2 (transglutaminase 2)
- CNPPD1 (cyclin Pas1/PHO80 domain containing 1)
- AURKA (aurora kinase A)
- NOP14-AS1 (NOP14 antisense RNA 1)
- CD320 (CD320 molecule)
- HUS1 (HUS1 checkpoint clamp component)
- ZSCAN16 (zinc finger and SCAN domain containing 16)
- PMS2P5 (PMS1 homolog 2, mismatch repair system component pseudogene 5)
- NPHS2 (NPHS2 stomatin family member, podocin)
- CPOX (coproporphyrinogen oxidase)
- PPIB (peptidylprolyl isomerase B)
- TGM1 (transglutaminase 1)
- TCEAL4 (transcription elongation factor A like 4)
- ATN1 (atrophin 1)
- ABAT (4-aminobutyrate aminotransferase)
- BICD2 (BICD cargo adaptor 2)
- SNX11 (sorting nexin 11)
- AOX1 (aldehyde oxidase 1)
- IMPG1 (interphotoreceptor matrix proteoglycan 1)
- ACD (ACD shelterin complex subunit and telomerase recruitment factor)
- ITGB1BP1 (integrin subunit beta 1 binding protein 1)
- CAD (carbamoyl-phosphate synthetase 2, aspartate transcarbamylase, and dihydroorotase)
- HES1 (hes family bHLH transcription factor 1)
- CLDND1 (claudin domain containing 1)
- ITSN1 (intersectin 1)
- UBR7 (ubiquitin protein ligase E3 component n-recognin 7)
- ZP2 (zona pellucida glycoprotein 2)
- IL16 (interleukin 16)
- ZNF93 (zinc finger protein 93)
- IDS (iduronate 2-sulfatase)
- FMR1 (fragile X messenger ribonucleoprotein 1)

Down-regulated or lower (56):
ACO2, ACSBG1, AFF1, AKR1C1, APBA1, ARHGAP35, ARID1A, ARIH1, ARL2BP, ARL3, ARPP19, ASCL1, ASPH, ATP5MJ, ATP6V0E2, ATXN7L1, B4GALT7, BEX4, BMP15, CASK, CD69, CDK19, CGREF1, CHRDL1, CLDN14,
COCH, COL8A1, CYSLTR2, DENR, DHRS2, DOK4, DPT, DPYD, DSCR4, DVL3, DYRK1B, EBF2, ERG, GNB5, GP2, GSTZ1, GULP1, HHEX, HOXB8, HPCAL4, IGL, LHFPL6, PLSCR1, PRB1, PSMC6,
PVRIG, SIRT5, SLC14A2, XK, ZNF821, ZNF83
